Gene set: Site-Specific Creb O-Glcnac Glycosylation GSE109349 2
Species: Mus musculus
Database: Enrichr library RNAseq Automatic GEO Signatures Mouse
Study: GSE109349
Set type: genes differentially expressed between conditions of a GEO RNA-seq study

Up-regulated or higher (250):
Gm20605, Gm7278, Drc7, Ndufaf1, Vmn2r87, Flt3l, Rfesd, Dynlt2a2, Rpgrip1, Gm9728, Exd2, Agbl3, Gm11942, Znf41-ps, Pagr1a, Tgm1, Gm7887, Cybrd1, Atp6-ps, Dnajc24, Gm20708, Slc2a12, Gpr84, Nsun7, Bhmt2,
Ankrd23, Gm6505, Ccin, Ubox5, Cdc42ep1, Cacnb4, Gm43580, AC164883.2, Gm6039, Rgs7, Gm13341, Siae, AC168977.1, Gm14292, Gm16867, Syt12, B230307C23Rik, Ccdc57, Nrip3, Crip3, Ttll8, Gm28551, Vcp-rs, Hhat, Gm8750,
S1pr3, Cfap96, Acaa1b, Abi3bp, Gm12537, Isoc2b, Fastkd2, Etv2, Gm6266, Akr1b10, Arhgef5, Cplane2, Lxn, GM20499, Slc2a9, Prss53, Gap43, Nmnat3, Gm10493, Sdhaf3, Gm16440, Kcnt1, Lrrc27, Gm9521, Ifit1bl1,
Map6d1, Fbxl21, Eya2, Mitd1, Ctf2, Ppm1j, Nim1k, BC016579, Gm12097, Dennd1c, Inka2, Dcdc2c, Akain1, AC149090.1, Gm19680, Gm13597, Spink10, Zfp583, Jmjd7, Pcnx4, Neurl3, Gm5117, Nyx, Nlrp3, Tuba8,
Spib, Ccl17, Gm3164, Gm5069, Ube3d, Tat, Gm5830, Gpr160, Carmil3, Gm1123, Slc7a7, Mvp, Ldoc1, Mylk4, Fxyd5, Gm7993, CH25-588N10.2, Zfp791, Spata1, Dnase1l2, Vmn2r-ps54, Baalc, Fan1, Trim17, Csnk2a1-ps3,
Ston1, Fcgrt, Pla2g3, Gm3264, Gm17641, Cuzd1, Ptar1, Gm45208, Rad51ap2, Kcnj16, Rps2-ps11, Gbp6, Slc5a5, Gm10132, Gm973, Eva1a, Rhoj, Fut2, Etfbkmt, Thpo, Gm10382, Raph1, Zfp456, Tmprss7, Gask1b,
Hif3a, Ikbip, Spic, GM9812, Zfp119b, Nrtn, Gm3200, Ces2b, Azin2, Kcnj10, Morc2b, Hdc, Gm14388, Eml3, Pakap, Ccdc160, Zfp108, Otop1, Ccdc158, Tmem171, Pde6h, Zfp422-ps, Ankrd49, Tigd2, Zdhhc22,
Gm10033, Fhl3, Gm12070, Gab3, Gm20939, Ppp1ccb, Kl, Siral2, Opn3, Aldob, Npm2, Cd46, Gm44965, Msrb3, Gm14410, Mmp19, Mapk12, Hnf1a, Zfp874a, Msc, Tnfrsf25, Naaladl2, Rps2-ps13, Arhgap26, Zfp984,
Rnf169, Gm14295, Sync, Ficd, Ccdc8, Rab30, Gm4540, Kcnv1, Gm14288, Gpr151, Efhd1, Gm12451, H2ac8, Piwil2, Sostdc1, Alox12, Cntnap3, Gm15443, H2-Q10, F2rl3, Gm15501, Epn3, Bnipl, Adra2c, Rufy2,
Gm14117, Fam89a, Dlc1, Abca8b, Adgrg6, Cpeb1, Ddit4l, Zfp882, Rpl19-ps1, Cep19, Parp10, Slc2a10, Exoc3l2, Actr3-ps, Rgs17, Arhgap40, Gm12286, Gm14760, Uggt2, Npff, mt-Atp8, Zfp781a, H4c8, Gm20775, Adam32

Down-regulated or lower (250):
1700010I14Rik, 4933412A08Rik, A730015C16Rik, Acad10, Actl7b, Afmid, AK010878, Alkbh5, Alyref, Arap3, Arf4, Armc2, Atp8b5, B3gnt2, B3gnt5, B430305J03Rik, Bend3, Brd2, C1qc, Ccdc125, Ccdc171, Ccn1, Ccna1, Cdc45, Cenpl,
Chchd7, Chmp4b, Clic3, Cmc1, Cnpy2, Creb1, Crnkl1, Cspg4, Cyb5a, Dcps, Ddx3y, Dnaaf2, Dnaaf4, Dph6, Dram1, Draxin, Drc10, Dut, Eid3, Eif2s3y, Exosc5, Fbxo15, Fgf5, Fis1, Fkbp7,
Foxp3, G430049J08Rik, Gatad2a, Gclc, Gins1, Git2, Glb1l2, Gm10420, Gm10819, Gm11847, Gm12161, Gm12345, Gm12928, Gm13408, Gm14057, Gm14421, GM17615, Gm18294, Gm20422, GM20425, GM20671, Gm20696, Gm21985, Gm21992, Gm27021,
Gm28374, Gm28539, Gm29216, Gm29394, Gm3055, Gm43064, Gm45140, Gm4707, Gm5124, Gm5900, Gm6139, Gm6594, Gm7008, Gm7367, Gm8181, Gm8186, Gm9013, Gm9800, Gm9996, Gmds, Gps1, Grid2ip, Grtp1, Hbb-y, Hdac1,
Hirip3, Hmbs, Hmgn2, Hoxc9, Hsp25-ps1, Hyou1, Il5ra, Ing1, Jpt2, Kctd12, Kif7, Klc3, Klf14, Kpna2rt, Lats2, Lrp12, Lsm4, Lyl1, Magohb, Malt1, Manf, Mcm7, Med29, Mef2b, Mid1,
Mmp12, Mrpl23, Mrpl27, Mrps14, Msantd3, Mstn, Mthfd1, Naa38, Ncapd2, Ncbp1, Nhej1, Nme7, Npc2, Nudt14, Ogg1, Olfml3, Oxld1, Pam16, Parp12, Paxip1, Pcbd2, Pcdha6, Pcna, Phka2, Phpt1,
Pkmyt1, Plrg1, Pold2, Pp2d1, Psen1, Psenen-ps, Psma7, Ptgs2, Ptrh1, Rab7b, Rbx1-ps, Rcc2, Rdm1, Rnaseh2c, Romo1, RP23-62O7.9, RP23-74O12.7, RP23-9C19.1, Rpl10a, Rpl15, Rpl27, Rpl27a, Rpl28, Rpl34, Rps12,
Rps13, Rps21, Rps24, Rps29, Rps3a1, Rps8, Rps9, Rsad2, Ruvbl1, Sap18, Saxo6, Scamp2, Scgn, Sec16b, Sec61g, Sema4c, Sft2d3, Sgpl1, Shb, Shmt1, Shroom4, Siah2, Skic8, Slc24a5, Slc7a6,
Smarca5-ps, Smco4, Smn1, Snrpe, Snx5, Srsf6, Ss18, St18, Stox2, STRA13, Styx, Sulf1, Supt4a, Taf11, Taldo1, Tbx6, TCTE3, Tedc1, Teddm2, Tent4a, Tgfbr3l, Thoc3, Tmem184a, Tor1a, Tpm3-rs7,
Tpm4, Tpt1-ps5, Trappc2l, Trmt10c, Tsen34, Tstd2, Ttf2, Tymp, Tzmp1, Uba2, Ubald2, Ube2j1, Ube2s, Ufd1, Ung, Uxt, Vat1, Vit, Vmn2r55, Wwp2, Zbtb2, Zc3h18, Zfp980, Zic2, Zswim4
